Organism: Homo sapiens
Source: Harmonizome dataset LINCS L1000 CMAP CRISPR Knockout Consensus Signatures
Set type: gene perturbation
Association: gene-gene associations by differential expression of gene A following perturbation of gene B
Measurement: gene expression by L1000 assay

Increased expression (250):
CLU, NFKBIE, KAZN, MMP2, GPX3, CHI3L1, PHACTR2, NNMT, DHCR24, MFAP5, CBS, DNAJA3, SLC43A3, C1R, ANPEP, TBC1D16, ICMT, CD320, LOX, NPY1R, OBSL1, TMT1A, NT5DC2, LEPR, TMSB15A,
SEPTIN10, IMPA2, POLR2L, KIF20A, BCAT2, NUPR1, TNS3, PXDN, IRAK1, CP, ID1, SNRPB, AGT, CXCL12, COL3A1, STEAP3, SCD, LDOC1, TNS1, TBC1D9B, PRDX2, ALB, FOLR1, FASN, SLC38A1,
MGLL, APOB, STUB1, SLC4A4, GNA11, TMEM109, NINJ2, SC5D, PLPP3, BEX1, TOMM34, VPS72, SLC29A1, ELN, AHSG, PXMP2, FADS1, AURKB, SLC26A2, HYOU1, PPP1R3C, VKORC1, TUBB4B, CENPB, TIMP3,
CCDC92, GAS1, RBPMS, PSRC1, KCNK3, KANK2, LIMCH1, FOXM1, BGN, RNF130, NFIC, PEX10, SLC39A14, MT1E, FBLN1, PLSCR3, SLC37A4, CIT, SLIT2, PRKD3, GLS, EML3, CILP, DYNLL1, PDGFD,
PPP1R14B, RAPSN, RXRA, TRIB3, PEG3, TULP3, SCARA3, GLB1L2, ABAT, ADIPOR2, PLAGL1, EIF3B, POLR2E, KIF5B, PDGFRL, CDR2L, ZWINT, GCHFR, ESPL1, RTL8C, NELFB, CTNND1, C1S, PDPK1, H2AX,
LSS, EXOSC4, NAA15, PCLAF, PSMD2, LEPROT, LGR4, NUSAP1, DAZAP1, FBLN2, DDR2, DCTD, NSD2, PDE2A, TCF7L1, AMOTL2, PBX3, PTBP1, MELK, FEN1, KRAS, RAB13, MDFIC, TMEM106C, DVL1,
CRLF1, DSE, SEMA4C, PIEZO1, LMNB2, ABHD6, NACC2, ACD, ACADVL, TUBA4A, MEA1, DCPH1, IPO9, TAGLN, PLK2, TYMS, LRIG1, TBL1X, ZFP36L1, CNOT7, ASPN, ALDOA, CPSF4, DCN, SKIC2,
ADGRG1, ABCB6, PAQR4, VCAM1, KIF1B, CTDSPL, CLEC3B, AMBP, MCUB, AURKAIP1, SF3B5, BHMT2, CDC25B, KCTD9, ARHGAP22, NOTCH2, TRAPPC4, SAA4, STK25, HAT1, NUCKS1, POLD2, ITGBL1, IDH2, HLA-DQA1,
ELP5, ATP13A3, AXIN1, RHOD, MCM2, AFP, BEX3, DGCR8, ABCF3, BRD4, NASP, PNPLA6, PAX6, EPHX1, PRSS8, INSR, SMARCA4, TSPAN4, MECOM, PWWP3A, HMGB3, MPRIP, UGDH, FARP1, DNPH1,
MCM5, HMGB1, GTSE1, KIF1A, NUP188, AZGP1, ITIH3, LUM, LPCAT3, ZNF768, PLXND1, FBXO2, MYL9, PLCB3, SOD2, NCAPD2, DPAGT1, APOA2, SDC2, KCNE4, ADGRA3, TECR, PLXNB1, FGG, GPAA1

Decreased expression (250):
IFI27, IFIT1, MX1, S100P, IFI6, CEACAM6, CSTA, CXCL8, STK10, ISG15, DKK1, FXYD3, IL1RN, PRAME, BCL2A1, ISG20, RSAD2, SCGB1A1, GATA6, DHRS7, KRT6A, ERAP2, CXCL5, ALDH5A1, CEACAM5,
AKAP12, TCN1, OAS2, IFIT3, PAK1, TRIB2, HERC6, TNFSF10, ADI1, S100A10, GPX2, GALC, IFI44L, ITGA6, BAMBI, USP18, AKR1B10, ADM, SAT1, GPRC5A, DDIT3, LEF1, IFI44, CHP1, LAMC2,
LAMP3, IRF9, UBE2L6, VLDLR, CD58, LCN2, EPCAM, MX2, NEBL, LGALS3BP, SH3YL1, EIF2S3, HOXB7, SERPINA1, OAS1, RGCC, F2RL1, CNOT4, RIGI, KRT13, H2AC6, MAP2K6, SVIL, DMTF1, RHOB,
GNA13, RNASET2, PARP12, OLFM4, CYP3A5, IRF7, POPDC3, PMAIP1, TKTL1, HSPA6, TACSTD2, SRC, GAD1, MAP1LC3B, LGALS4, CXCL3, PIP5K1B, RELB, DNAJB9, ALDH3A1, SSR3, MDM2, RCAN1, TSPAN3, XAF1,
SPTBN1, AP2B1, KRT81, GCNT3, KLHL24, AKAP9, IFIH1, IRS2, SORD, WIF1, IL2RG, SH3BGR, ALDH1A3, LYZ, SYT1, GTF2H2B, ADPRM, HEY1, TRIM22, CCR7, MYRF, APOBEC3A, SAMD9, TBC1D31, MBNL2,
NPIPB3, OGA, CD48, PDLIM1, EGR1, ME2, PTHLH, S100A8, CEACAM1, LCP2, PAGE4, PHF11, SCGB2A1, CD96, KRT15, HSPH1, COG7, LBH, KIFAP3, TSPAN13, CAMK2N1, S100A7, LTF, RAMP1, STK17A,
LPAR6, CDH1, COG5, CD200, IFIT5, RUBCNL, OASL, GPM6B, SPRR3, ANXA3, HERC5, LYST, HSPA2, ATG3, CEMIP, DSP, IFIT2, TFF1, TM4SF4, GPR137B, CST1, SERPINB1, CASP7, SERPINA3, ADAM19,
LXN, ECM1, H1-4, TCL1A, MEF2C, TCF7, CXCL2, SLC15A2, S100B, ZNF451, RIOK3, CAPN3, HOXA1, ZMYM5, RRAGD, FEZ2, PPBP, CYP4F3, LRRN3, SCEL, LMCD1, S100A9, ATP10B, UXT, COL21A1,
MCAM, EHF, PLEK2, TPM2, RAB8B, VWA8, SP110, EIF1, DDX60, MS4A1, NMD3, APOL6, EDN3, IFI35, ARAP2, H2BC12, CCNB1IP1, B4GALT6, CA8, ANXA1, ABCG2, SP100, EFR3A, PELI2, SPINT2,
STEAP1, CDH17, DDX11, BACH1, ZNF277, R3HDM2, DIP2C, YPEL5, TDRD3, ERO1A, HMOX1, TSPAN8, CCL20, JAK2, FABP7, OSTF1, RABGAP1L, SERPINB9, UQCRC2, CFLAR, HCK, DNAJA2, SLC7A11, TSPAN31, KLF6

Gene set: NPEPPS
aminopeptidase puromycin sensitive. This gene encodes the puromycin-sensitive aminopeptidase, a zinc metallopeptidase which hydrolyzes amino acids from the N-terminus of its substrate. The protein has been localized to both the cytoplasm and to cellular membranes. This enzyme degrades enkaphalins in the brain, and studies in mouse suggest that it is involved in proteolytic events regulating the cell cycle. [provided by RefSeq, Jul 2008] (NCBI Entrez Gene Database, 9520)
Link: https://ncbi.nlm.nih.gov/gene/9520
